Organism: Homo sapiens
Source: Harmonizome dataset LINCS L1000 CMAP Signatures of Differentially Expressed Genes for Small Molecules
Set type: small molecule perturbation
Association: gene-small molecule associations by differential expression of gene following small molecule perturbation
Measurement: gene expression by L1000 assay

Increased expression (31):
- STEAP1 (STEAP family member 1)
- DHDDS (dehydrodolichyl diphosphate synthase subunit)
- HMGCR (3-hydroxy-3-methylglutaryl-CoA reductase)
- STXBP1 (syntaxin binding protein 1)
- LDLR (low density lipoprotein receptor)
- GALNT7 (polypeptide N-acetylgalactosaminyltransferase 7)
- FDFT1 (farnesyl-diphosphate farnesyltransferase 1)
- SERPINE2 (serpin family E member 2)
- APOD (apolipoprotein D)
- TSPAN13 (tetraspanin 13)
- NPY1R (neuropeptide Y receptor Y1)
- AZGP1 (alpha-2-glycoprotein 1, zinc-binding)
- NRN1 (neuritin 1)
- HOXC6 (homeobox C6)
- PRSS23 (serine protease 23)
- VLDLR (very low density lipoprotein receptor)
- ELOVL6 (ELOVL fatty acid elongase 6)
- INSIG1 (insulin induced gene 1)
- DDIT4 (DNA damage inducible transcript 4)
- SPARC (secreted protein acidic and cysteine rich)
- LTF (lactotransferrin)
- DHCR7 (7-dehydrocholesterol reductase)
- COL11A1 (collagen type XI alpha 1 chain)
- IDI1 (isopentenyl-diphosphate delta isomerase 1)
- CSRP1 (cysteine and glycine rich protein 1)
- ADAM12 (ADAM metallopeptidase domain 12)
- MAGEA3 (MAGE family member A3)
- EBP (EBP cholestenol delta-isomerase)
- MICAL2 (microtubule associated monooxygenase, calponin and LIM domain containing 2)
- CADPS2 (calcium dependent secretion activator 2)
- TRIB1 (tribbles pseudokinase 1)

Decreased expression (16):
1060P11.3 CDH6 CP CTNND1 EDN1 FOXF2 ID1 IGFBP3 NR2F6 PDGFRA RGS5 RNASET2 SLC16A3 TGM2 TMEM176B ZEB1

Set: BRD-K82357231_8-chloro-11-piperidin-4-ylidene-6,11-dihydro-5h-benzo[5,6]cyclohepta[1,2-b]pyridine_VCAP_24.0_h_10.0_um
